Screen: Increased/decreased drug resistance in HAP-1, Bleocin 20 ng/mL
Species: Homo sapiens
Database: BioGRID ORCS
Description: The authors screened for human ubiquitin pathway genes, including 629 E3 ubiquitin ligases and 56 deubiquitinating enzymes (DUBs), whose knockout led to increased resistance to the specified drug (positive log2fc) or increased sensitivity to the drug (negative log2fc).|Biological process: DNA damage
Cells: HAP-1 (Chronic Myelogenous Leukemia Cell Line)
Setup: Drug Exposure, 8 Days, Bleocin 20 ng/mL
Phenotype: response to chemicals
Library: CRISPRn (Hundley, 2021) (CRISPRn, knockout, Cas9)
Format: Pool, positive and negative selection
Genes scored: 697
Analysis: Log2 Fold Change (L2FC)
Hit criterion: Score.1 (Log2FC) <= -0.3 AND Score.2 (p-Value) <= 0.01 OR Score.1 (Log2FC) >= 0.3 AND Score.2 (p-Value) <= 0.01
Study: Hundley FV (2021), PMID 33539788

Hits (1):
- RNF168 (ring finger protein 168): Log2FC -0.317
